Organism: Homo sapiens
Source: Harmonizome dataset Tahoe Therapeutics Tahoe 100M Perturbation Atlas
Set type: drug perturbation
Association: gene-drug perturbation associations by differential expression of gene following drug perturbation
Measurement: gene expression by RNA-seq

Increased expression (100):
HSP90AB1, HNRNPA2B1, ERRFI1, HNRNPU, RAD51B, CSDE1, HSPA5, TPM3, AKAP12, TRIO, NPM1, HSP90B1, EEF1A1, XPO1, NAP1L1, FMNL2, PRKDC, CANX, OGA, ANKRD36, DNAJC5, THSD4, RBM39, HNRNPA1, SMAD3,
BBX, ITGB1, KDM3A, EEF2, XPOT, UBR4, PPP6R3, SET, CSNK1A1, EXOC4, MACF1, AHNAK, IMMP2L, PTK2, DYNC1H1, CAMTA1, KDM2A, USP9X, SNRNP200, ANO6, TAS2R14, TRIP12, MYH9, EIF4B, ZFC3H1,
TOP2A, CEP250, COPA, PTPRN2, HSPA8, TFPI2, PUM2, YWHAE, PDIA3, NIPBL, MKI67, LRPPRC, ENO1, GFPT1, TFG, PRELID2, HNRNPH3, PCBP2, YES1, BNIP3L, GOLGA4, PGK1, OGT, HNRNPA3, ANP32E,
LUC7L2, MED13L, CTNNA1, PTPN11, RICTOR, ZNF292, NCKAP1, CALM2, PDE4D, MKLN1, JMJD1C, ZFAND3, ANKRD11, SPTBN1, KLF7, BIRC6, PPP2R2A, UBE2H, PDIA6, CHD1, PDIA4, NBAS, PPP2R5E, KCNMA1, ERC1

Decreased expression (100):
GAPDH, TMSB10, EGR1, MT2A, ACTG1, RPL35A, POTEF, RPLP1, YBX3, HLA-B, RPS21, MYL12B, VIM, IGF2, PFN1, ATP1B3, IFI6, S100A11, ATP5F1B, LOC102724023, EIF2AK2, FTL, RPL28, RPS6, MT1X,
RPL8, ATP5F1E, STC1, VDAC1, PHLDA1, RPL31, RPL37, RPS29, RPS15, TPI1, IER3, RPLP2, YWHAB, RPL5, RAB7A, RPS19, PPDPF, TAPBP, RPS4X, SLC2A3, RACK1, RPS24, S100A6, SEC61G, RPS27,
RPS14, RPS10, RPL39, HMGA1, RPS8, TUBA1B, FTH1, RPL36A, RPL30, BSG, UBB, PRH1, RPL36, RANBP17, LAMTOR5, RPL35, PSMA7, CALM1, RPLP0, EIF4G3, CCND1, ITGA2, S100A10, PARP14, CBX3,
RPS16, RPL34, MAGEA4, B2M, LOC112694756, HELZ2, PMP22, RPL9, PABPN1, SRSF3, COX5B, RIMS2, MIDN, RPS20, PRDX1, RPS23, ICAM1, DEK, RPL27, TUBB4B, PHF14, TIMP1, COX7A2, MYO9B, OSMR

Gene list: Ligustrazine_NCI-H23
Ligustrazine perturbation in NCI-H23 cell line (Tahoe Therapeutics)
